Organism: Homo sapiens
Source: Enrichr library LINCS L1000 Chem Pert
Set type: genes differentially expressed after treatment with a drug or compound
Resource: https://clue.io/

Up-regulated or higher (106):
APOE, ARID5B, ANP32A, RGS9, UTRN, RPA1, PNLIPRP2, PTK2B, DPM2, AP1S1, PMPCA, IDUA, C2CD5, EDA2R, CFH, REEP4, SYTL2, HNRNPH3, CEP76, ZWINT, LAP3, CYP51A1, SLC14A2, NPBWR2, DICER1,
DHRS7, ZXDC, AIRIM, SYK, ATF1, OR2B2, CAV3, ZSCAN5A, GPR107, ATP1A1, GRTP1, AKR1C3, PGRMC1, F3, NR2F6, RGS5, CCHCR1, CHMP4A, CBLL1, MNAT1, WNT7A, PHKB, NPEPL1, ABHD2, ASRGL1,
NOS3, NTRK2, GFAP, RPL18, PLCE1, COPZ2, AFF1, CACNA1D, TM4SF1, CLDN7, BCL10, EPS8, ATP6V0E1, ATXN10, BCKDK, ATXN2L, CASP1, RARB, BMP15, AP2S1, SOX11, PKLR, PMP22, IL27RA, RAD51C,
DDX28, ADH5, ZSWIM1, ZWILCH, CAV2, ARIH1, CDC40, IGKC, ITGB3, WSB2, DNAI2, NRXN2, ST3GAL6, UBE2C, AQP1, RREB1, C5, ARHGAP28, ADCYAP1, CRY2, ASS1, CPD, NSUN5, ABCA6, PAX4,
NPHP4, PLPBP, ZXDB, KIF18B, MSX1, EMC7

Down-regulated or lower (97):
- DDX17 (DEAD-box helicase 17)
- GRIN1 (glutamate ionotropic receptor NMDA type subunit 1)
- TP53BP1 (tumor protein p53 binding protein 1)
- RUVBL1 (RuvB like AAA ATPase 1)
- CASP6 (caspase 6)
- HTATSF1 (HIV-1 Tat specific factor 1)
- SPR (sepiapterin reductase)
- KAT6A (lysine acetyltransferase 6A)
- EXO5 (exonuclease 5)
- CREBZF (CREB/ATF bZIP transcription factor)
- BHLHE40 (basic helix-loop-helix family member e40)
- PTPRK (protein tyrosine phosphatase receptor type K)
- RECK (reversion inducing cysteine rich protein with kazal motifs)
- CREB1 (cAMP responsive element binding protein 1)
- ACTB (actin beta)
- CREBBP (CREB binding lysine acetyltransferase)
- NPRL2 (NPR2 like, GATOR1 complex subunit)
- ESRRG (estrogen related receptor gamma)
- CAPNS1 (calpain small subunit 1)
- VAT1 (vesicle amine transport 1)
- WASHC5 (WASH complex subunit 5)
- LINC01565 (long independently transcribed non-coding RNA 1565)
- ARPP19 (cAMP regulated phosphoprotein 19)
- NRIP3 (nuclear receptor interacting protein 3)
- FBLN1 (fibulin 1)
- CRHR1 (corticotropin releasing hormone receptor 1)
- RPN1 (ribophorin I)
- CAPRIN1 (cell cycle associated protein 1)
- KIF15 (kinesin family member 15)
- ILK (integrin linked kinase)
- FTSJ1 (FtsJ RNA 2'-O-methyltransferase 1)
- EZR (ezrin)
- DAXX (death domain associated protein)
- DNM1 (dynamin 1)
- ANKRD10 (ankyrin repeat domain 10)
- ADAMTS2 (ADAM metallopeptidase with thrombospondin type 1 motif 2)
- EGFR (epidermal growth factor receptor)
- EML3 (EMAP like 3)
- TDRD3 (tudor domain containing 3)
- TMCO1 (transmembrane and coiled-coil domains 1)
- ACTR5 (actin related protein 5)
- STAT5B (signal transducer and activator of transcription 5B)
- MAPKAPK2 (MAPK activated protein kinase 2)
- APLP2 (amyloid beta precursor like protein 2)
- DNMBP (dynamin binding protein)
- AMZ2 (archaelysin family metallopeptidase 2)
- LSR (lipolysis stimulated lipoprotein receptor)
- MYO10 (myosin X)
- KRAS (KRas proto-oncogene, GTPase)
- CNOT4 (CCR4-NOT transcription complex subunit 4)
- INTS3 (integrator complex subunit 3)
- NUP62 (nucleoporin 62)
- AMPD2 (adenosine monophosphate deaminase 2)
- CA12 (carbonic anhydrase 12)
- GABRR2 (gamma-aminobutyric acid type A receptor subunit rho2)
- ABCG1 (ATP binding cassette subfamily G member 1)
- ACTL8 (actin like 8)
- DGCR5 (DiGeorge syndrome critical region gene 5)
- AMBN (ameloblastin)
- CX3CR1 (C-X3-C motif chemokine receptor 1)
- KIF14 (kinesin family member 14)
- AMPD1 (adenosine monophosphate deaminase 1)
- GFPT1 (glutamine--fructose-6-phosphate transaminase 1)
- NGRN (neugrin, neurite outgrowth associated)
- HROB (homologous recombination factor with OB-fold)
- ABCC8 (ATP binding cassette subfamily C member 8)
- EEF1A2 (eukaryotic translation elongation factor 1 alpha 2)
- CIB2 (calcium and integrin binding family member 2)
- DDX3X (DEAD-box helicase 3 X-linked)
- CCNC (cyclin C)
- CYP1A1 (cytochrome P450 family 1 subfamily A member 1)
- DDR1 (discoidin domain receptor tyrosine kinase 1)
- SKIC2 (SKI2 subunit of superkiller complex)
- ACSL5 (acyl-CoA synthetase long chain family member 5)
- CSNK1A1 (casein kinase 1 alpha 1)
- GIT2 (GIT ArfGAP 2)
- EED (embryonic ectoderm development)
- CRELD1 (CRELD disulfide isomerase 1)
- VIPAS39 (VPS33B interacting protein, apical-basolateral polarity regulator, spe-39 homolog)
- PRY (PTPN13 like Y-linked)
- INHBE (inhibin subunit beta E)
- EID1 (EP300 interacting inhibitor of differentiation 1)
- GATA2 (GATA binding protein 2)
- IL6ST (interleukin 6 cytokine family signal transducer)
- EVX1 (even-skipped homeobox 1)
- TJAP1 (tight junction associated protein 1)
- DKK3 (dickkopf Wnt signaling pathway inhibitor 3)
- BABAM2 (BRISC and BRCA1 A complex member 2)
- ASMT (acetylserotonin O-methyltransferase)
- XPNPEP1 (X-prolyl aminopeptidase 1)
- CALML5 (calmodulin like 5)
- CTDSPL (CTD small phosphatase like)
- APOBEC3C (apolipoprotein B mRNA editing enzyme catalytic subunit 3C)
- G3BP1 (G3BP stress granule assembly factor 1)
- KRT31 (keratin 31)
- GZMK (granzyme K)
- NUS1P3 (NUS1 pseudogene 3)

Set: CPC006 PC3 6H-importazole-60.0
